Set: CPC014 MCF7 6H-BRD-K79404599-10.0
Species: Homo sapiens
Database: Enrichr library LINCS L1000 Chem Pert
Set type: genes differentially expressed after treatment with a drug or compound
Resource: https://clue.io/

Up-regulated or higher (15):
ADH5 AMT ASRGL1 ASS1 C2CD5 CCL25 CDHR1 CNTN1 CORIN DNAJC12 DTL ERLIN1 NOTCH1 PTK2B RITA1

Down-regulated or lower (10):
FUBP1, TMEM97, NOSIP, SMNDC1, ZNF821, CD3G, CTSE, TP53BP1, ALDOC, TMCO1
